adiphenine
Homo sapiens, Harmonizome dataset LINCS L1000 CMAP Chemical Perturbation Consensus Signatures

Set type: small molecule perturbation
Association: gene-small molecule associations by differential expression of gene following small molecule perturbation
Measurement: gene expression by L1000 assay

Decreased expression (14):
- NFATC3 (nuclear factor of activated T cells 3)
- MYL10 (myosin light chain 10)
- TNFRSF13B (TNF receptor superfamily member 13B)
- GDF2 (growth differentiation factor 2)
- LINC02249 (long independently transcribed non-coding RNA 2249)
- ZNF646 (zinc finger protein 646)
- GP1BB (glycoprotein Ib platelet subunit beta)
- CELF3 (CUGBP Elav-like family member 3)
- CDH15 (cadherin 15)
- SKIC8 (SKI8 subunit of superkiller complex)
- ZNF556 (zinc finger protein 556)
- MYOG (myogenin)
- CRHR1 (corticotropin releasing hormone receptor 1)
- FKBP6 (FKBP prolyl isomerase family member 6 (inactive))
